Organism: Homo sapiens
Source: Harmonizome dataset CM4AI KOLF21J CRISPRi Gene Perturbation Atlas
Set type: gene perturbation
Association: gene-gene perturbation associations by differential expression of gene A following perturbation of gene B
Measurement: gene expression by RNA-seq

Increased expression (252):
ACOT1, ABCC9, CFAP70, CHRNG, AKAP14, TMEM176A, AKR1C2, ZFP57, DCAF4L1, SLC35G5, OSR2, LRRC55, CSTL1, HMGCLL1, TMPRSS11A, OR5H2, TM6SF2, IZUMO1, ATP13A5, ELAVL4, TAS2R30, ZNF98, SLC22A11, KLHL35, MS4A6E,
GPR6, TMPRSS11D, SLC22A13, SLC15A5, RPL3L, C1orf146, MS4A15, RGPD3, TTLL8, NUDT18, PNOC, GNRHR, CRYGB, CORO6, TRPC5OS, PRDM13, GSG1, OXTR, TAS2R1, MYCT1, SLC23A3, HCRTR2, FBLN7, TRIM73, UNC45B,
SLC5A11, OTUD6A, NRROS, TRPV5, RGL4, CAPS, OR5BS1, STYXL2, UNC93A, BEND2, CAPN9, LDB3, BNC1, RHCE, LOC124900192, FMO1, TBC1D3L, SLC2A2, IFIT1B, CCDC9B, RTL9, TNS1-AS1, RPS21-DT, NOTCH2NLB, C10orf143,
SHISAL2A, CIBAR2, H2BW1, FNDC11, ODAPH, DEFB131B, CPLANE2, DIPK2B, WDR64, RDH5, S100B, TMEM179, PIWIL3, CCDC121, C1QTNF2, TLR3, STYK1, MAG, TSGA10IP, TNFRSF18, IRF4, RHOXF2, MTMR11, IL1R1, MYPN,
LY6K, SMTNL2, KHDC1L, REP15, VSIG1, MROH5, SOAT2, GDF6, GDF9, OR2D2, ARHGAP15, CAPN11, BOLL, LAIR1, SLC47A2, CD53, MAB21L2, TRIM54, PCDHGA3, MROH8, CYP26B1, SFRP5, SLC17A8, ZC3H12D, WFDC8,
IL21R, TBPL2, ZNF365, PCDHGB7, EBF2, ZNF132, MRLN, EXTL1, C2CD4D, TNN, GCOM1, HOGA1, RBM20, GLRB, SLC25A34, OPTC, KCNA2, LAMB3, ADAM18, PLA2G5, SMPD1, ZPBP, ZNF835, GOLGA8N, LRRC24,
LY6G6D, LGALS14, ANKRD53, MORN5, TYR, INSM1, GPR68, LHX8, PLCD4, CDH22, MYH7B, PFN4, NYX, DMRTB1, GREM2, RASGRF1, G6PC2, TMIGD2, PSD2, MAEL, C5orf47, NLRP6, PLGLB1, LPO, OR14A16,
IL37, TAS2R42, PADI6, LAMP5, PADI3, TRAM1L1, FZD9, MAPK11, KANK4, PRSS50, ZNF404, CHRNB4, VCX, TSPAN32, CCDC83, DMBT1, FADS6, TOPAZ1, ABRA, ITIH6, FRS3, H2AC4, PCDHGB6, ZNF723, TMOD1,
RBM39, EOLA2, SEMA3C, MNMIP1, EMCN, MACROH2A2, ZRANB3, ZNF568, NRP1, MAGEL2, BMP1, TMEM121B, GAL3ST4, LHCGR, PCDHGA5, NFKB2, OPCML, MMP23B, GRM6, PACSIN1, ITGA11, ARSD, BMX, TRIAP1, TTC33,
CDON, ZNF780A, USP6NL, KCNK17, ARNT, P4HB, DENND1A, HPDL, FAM199X, DIS3L, BCL9L, PRKACA, GSTO2, ERVMER34-1, NSF, CHLSN, OLFM1, PTPRR, DEF6, CDKN3, ADAM19, USO1, CTNNA2, LDB2, CHN1,
SYT11, GAK

Decreased expression (129):
- HRH3 (histamine receptor H3)
- PRCD (photoreceptor disc component)
- ANPEP (alanyl aminopeptidase, membrane)
- SHISA3 (shisa family member 3)
- PKD1L1 (polycystin 1 like 1, transient receptor potential channel interacting)
- POU3F4 (POU class 3 homeobox 4)
- C4orf50 (chromosome 4 open reading frame 50)
- IQUB (IQ motif and ubiquitin domain containing)
- CSPG4 (chondroitin sulfate proteoglycan 4)
- TMEM150B (transmembrane protein 150B)
- GTSF1 (gametocyte specific factor 1)
- PDCL2 (phosducin like 2)
- CCDC152 (coiled-coil domain containing 152)
- PRSS22 (serine protease 22)
- IL23A (interleukin 23 subunit alpha)
- ADCK2 (aarF domain containing kinase 2)
- CD1D (CD1d molecule)
- KRTDAP (keratinocyte differentiation associated protein)
- MITF (melanocyte inducing transcription factor)
- PPP1R42 (protein phosphatase 1 regulatory subunit 42)
- MEOX2 (mesenchyme homeobox 2)
- PTAFR (platelet activating factor receptor)
- SH3TC2 (SH3 domain and tetratricopeptide repeats 2)
- TCF24 (transcription factor 24)
- PODNL1 (podocan like 1)
- TNFSF9 (TNF superfamily member 9)
- PCDHGA12 (protocadherin gamma subfamily A, 12)
- HEY1 (hes related family bHLH transcription factor with YRPW motif 1)
- RNFT1 (ring finger protein, transmembrane 1)
- ZCCHC18 (zinc finger CCHC-type containing 18)
- OCA2 (OCA2 melanosomal transmembrane protein)
- TREH (trehalase)
- HLA-DMB (major histocompatibility complex, class II, DM beta)
- KLHDC8A (kelch domain containing 8A)
- FRAT1 (FRAT regulator of Wnt signaling pathway 1)
- DENND2D (DENN domain containing 2D)
- GNGT2 (G protein subunit gamma transducin 2)
- NPY2R (neuropeptide Y receptor Y2)
- CYP27A1 (cytochrome P450 family 27 subfamily A member 1)
- MOB3C (MOB kinase activator 3C)
- KLHL10 (kelch like family member 10)
- SYT10 (synaptotagmin 10)
- LGI2 (leucine rich repeat LGI family member 2)
- RPS15A (ribosomal protein S15a)
- PLPP6 (phospholipid phosphatase 6)
- EIF4EBP3 (eukaryotic translation initiation factor 4E binding protein 3)
- KIF25 (kinesin family member 25)
- RNF5 (ring finger protein 5)
- LCA5L (lebercilin LCA5 like)
- SPTBN4 (spectrin beta, non-erythrocytic 4)
- PLAC8L1 (PLAC8 like 1)
- ZBTB7B (zinc finger and BTB domain containing 7B)
- NOTCH2NLC (notch 2 N-terminal like C)
- CRIPT (CXXC repeat containing interactor of PDZ3 domain)
- TINAGL1 (tubulointerstitial nephritis antigen like 1)
- DORIP1 (dopamine receptor interacting protein 1)
- LXN (latexin)
- ZNF91 (zinc finger protein 91)
- FAM110B (family with sequence similarity 110 member B)
- LRRC40 (leucine rich repeat containing 40)
- PDZD8 (PDZ domain containing 8)
- EPDR1 (ependymin related 1)
- ZNF473 (zinc finger protein 473)
- NARS1 (asparaginyl-tRNA synthetase 1)
- ZNF300 (zinc finger protein 300)
- LZIC (leucine zipper and CTNNBIP1 domain containing)
- NRK (Nik related kinase)
- ABTB2 (ankyrin repeat and BTB domain containing 2)
- NFKBIL1 (NFKB inhibitor like 1)
- EID3 (EP300 interacting inhibitor of differentiation 3)
- RAB40B (RAB40B, member RAS oncogene family)
- ADAMTS4 (ADAM metallopeptidase with thrombospondin type 1 motif 4)
- AP4B1 (adaptor related protein complex 4 subunit beta 1)
- FAM86B1 (family with sequence similarity 86 member B1 (gene/pseudogene))
- PMFBP1 (polyamine modulated factor 1 binding protein 1)
- ZNF799 (zinc finger protein 799)
- KCNH2 (potassium voltage-gated channel subfamily H member 2)
- ZNF223 (zinc finger protein 223)
- MROH9 (maestro heat like repeat family member 9)
- TRIM21 (tripartite motif containing 21)
- SSBP3 (single stranded DNA binding protein 3)
- DCAF6 (DDB1 and CUL4 associated factor 6)
- SLC27A2 (solute carrier family 27 member 2)
- NME9 (NME/NM23 family member 9)
- SPATA17 (spermatogenesis associated 17)
- LIPA (lipase A, lysosomal acid type)
- CDC42BPG (CDC42 binding protein kinase gamma)
- NECAB2 (N-terminal EF-hand calcium binding protein 2)
- AP1S3 (adaptor related protein complex 1 subunit sigma 3)
- PLXDC2 (plexin domain containing 2)
- NELL2 (neural EGFL like 2)
- FCGRT (Fc gamma receptor and transporter)
- GALNT11 (polypeptide N-acetylgalactosaminyltransferase 11)
- PGBD1 (piggyBac transposable element derived 1)
- TBC1D31 (TBC1 domain family member 31)
- H3-3B (H3.3 histone B)
- SNX30 (sorting nexin family member 30)
- CDC5L (cell division cycle 5 like)
- MAMDC2 (MAM domain containing 2)
- PSMA7 (proteasome 20S subunit alpha 7)
- PPP2R3C (protein phosphatase 2 regulatory subunit B''gamma)
- HYAL2 (hyaluronidase 2)
- C19orf25 (chromosome 19 open reading frame 25)
- IFITM2 (interferon induced transmembrane protein 2)
- ADRA2C (adrenoceptor alpha 2C)
- MAN2B1 (mannosidase alpha class 2B member 1)
- SP8 (Sp8 transcription factor)
- P2RX5 (purinergic receptor P2X 5)
- ATP5MC2 (ATP synthase membrane subunit c locus 2)
- UNK (unk zinc finger)
- GPR155 (G protein-coupled receptor 155)
- CPEB2 (cytoplasmic polyadenylation element binding protein 2)
- SDC2 (syndecan 2)
- FMC1 (formation of mitochondrial complex V assembly factor 1)
- VGLL4 (vestigial like family member 4)
- CCPG1 (cell cycle progression 1)
- TNPO2 (transportin 2)
- MRPL34 (mitochondrial ribosomal protein L34)
- GTF2H4 (general transcription factor IIH subunit 4)
- TSPYL4 (TSPY like 4)
- SRSF3 (serine and arginine rich splicing factor 3)
- MGST1 (microsomal glutathione S-transferase 1)
- DNAAF9 (dynein axonemal assembly factor 9)
- TMEM65 (transmembrane protein 65)
- ROR2 (ROR family WNT receptor 2)
- CASP10 (caspase 10)
- ZNF506 (zinc finger protein 506)
- FUNDC2 (FUN14 domain containing 2)
- RPL30 (ribosomal protein L30)

Set: PAK4
p21 protein (Cdc42/Rac)-activated kinase 4. PAK proteins, a family of serine/threonine p21-activating kinases, include PAK1, PAK2, PAK3 and PAK4. PAK proteins are critical effectors that link Rho GTPases to cytoskeleton reorganization and nuclear signaling. They serve as targets for the small GTP binding proteins Cdc42 and Rac and have been implicated in a wide range of biological activities. PAK4 interacts specifically with the GTP-bound form of Cdc42Hs and weakly activates the JNK family of MAP kinases. PAK4 is a mediator of filopodia formation and may play a role in the reorganization of the actin cytoskeleton. Multiple alternatively spliced transcript variants encoding distinct isoforms have been found for this gene. [provided by RefSeq, Jul 2008] (NCBI Entrez Gene Database, 10298)
